# CPC001 VCAP 6H-fluticasone propionate-10.0

Organism: Homo sapiens
Source: Enrichr library LINCS L1000 Chem Pert
Set type: genes differentially expressed after treatment with a drug or compound
Resource: https://clue.io/

Up-regulated or higher (12):
CARHSP1, NET1, ESYT1, REEP5, ABHD5, SPPL2B, SMNDC1, BFAR, HOXB8, HEMK1, DKK3, CYLD

Down-regulated or lower (5):
BATF, NAXD, ATF7IP, DSG2, LMO4
